Gene set: BRD-K07839394
Species: Homo sapiens
Database: Harmonizome dataset LINCS L1000 CMAP Chemical Perturbation Consensus Signatures
Set type: small molecule perturbation
Association: gene-small molecule associations by differential expression of gene following small molecule perturbation
Measurement: gene expression by L1000 assay

Increased expression (247):
RPRD2, USP22, PTBP1, ZBTB7A, ARID1A, SF3B4, BRD4, POU2F1, NOL9, AP3D1, CHD4, SETD5, HS3ST3A1, ZBTB38, EP300, YLPM1, PRRC2C, GBF1, GLDC, SMARCC2, STAU1, UBR4, HELZ, ZMIZ1, SNX19,
DNMT3B, RERE, PSME3, AREL1, LARP1, SLAMF1, PRRC2A, MKNK2, MMP2, MED13, TNFRSF10B, PEPD, CARM1, BCOR, KMT2A, ADAR, EPB41L2, RBPMS, MAML1, SETD1B, FAM193A, NCOR2, PRRC2B, INSR, NPLOC4,
SMG5, EGFR, BRD1, PLXNA1, EPB41L3, PRKDC, PARP1, SUPT16H, BPTF, ADGRL2, ZNF318, EEF2, NID1, MECP2, RNF4, CREBBP, CDH2, AMOTL2, MNT, TRIM28, CELF1, PABPC3, FAF2, PPP1R10, USP32P2,
SMG7, MAP2K2, SFPQ, CHSY1, TBC1D10B, FAM168A, BICRA, SUSD6, PI4KB, HNRNPU, CORO7, PLOD3, RNF216, BAZ2A, FRAT2, PRDM14, DALRD3, DDB1, TUBB4B, SPINT1, HERC2, BAG6, EHD3, ARID3A, SPEN,
RPN2, PRKCSH, ZCCHC14, MTOR, MTCL1, ATMIN, DROSHA, ZEB2, PIK3CD, GMEB2, ABL1, NUP210, SASH1, RNF19B, RNF44, BRPF1, PKD1P1, EVC, TTI1, TGOLN2, SAFB2, XPC, MACF1, IGF2R, SF3A2,
NSD2, MRTFA, SRRT, TRIM8, DYNC1H1, SMC3, SMARCA4, HTT, GOLPH3, MPRIP, MYH9, GON4L, SIK2, LRP1, ICE1, ATG9A, GTF3C1, RPL23AP32, KIF16B, TNRC6B, TRRAP, CIT, HNRNPUL1, KIF13B, EIF3B,
SF3A1, HSPA2, PKD2, SLC7A1, TOB2, CPSF6, ADAM19, PDPK1, PABPC4, CKAP5, AP2M1, NF2, RAD54L2, TAF4, ARHGAP1, PRKD2, EP400, SLC38A10, TSC1, SLC9A8, ZNF574, HDAC9, SPOCK1, PDGFRB, SECISBP2L,
CD93, NAA60, MRC2, CD81, CHD7, SRPRA, CUX1, TARS1, CHD8, MAP1S, CIZ1, CELF2, PPRC1, KMT2B, SH3GL1, HGS, SGPL1, PPP4R1, ZC3HAV1, ATP1A1, SUPT5H, MSN, RAP2B, NOC2L, DPYSL2,
USP48, ZNF512B, ARHGEF12, LAMP3, VPS13B, GCN1, GSE1, TAF5L, SAFB, MFHAS1, FAM110B, MAPK7, WBP2, SETD1A, TM9SF4, ABCA1, RAC1, EIF3D, WWC3, SPTAN1, DTX4, CTCF, ALPL, FUBP3, ACTN4,
PRPF8, ANKRD11, NCOA6, NUP98, NPIPA1, PCF11, RUNX3, JADE1, VCL, RNF40, HERC1, TTC28, ADAMTS9, STS, GSK3B, KTN1, EPHA2, COL6A1, RNPS1, DDAH1, SSRP1, PRCC

Decreased expression (259):
COQ3, COMMD3, S100A4, QRSL1, GSTO1, PGGT1B, LIAS, TIMM8A, TSLIG2, DNAJC22, MRPS10, NSUN3, ITGAE, OXSM, CLN5, PPID, INTS12, IFT56, ATRAID, COA1, NDUFAB1, AKIP1, ADK, SH3BGR, HILPDA,
S100A13, DNAJC15, ZNF576, CIAO2B, CYP20A1, DYRK4, TM6SF1, THUMPD2, CCRL2, PEX13, C17orf75, MRPS33, MR1, RPAIN, SIVA1, HEMK1, NFU1, EAPP, CRIPT, CIAO1, CCK, ELP4, CDK5, LIN7B, THAP3,
NUDT2, RBX1, MAD2L1, GMFG, AGK, ORC4, EIPR1, RFC2, RWDD2A, TRDMT1, MRPL11, MGMT, ARL1, CENPN, EXOG, VAMP5, NIP7, SLC50A1, MAD2L1BP, EIF2B3, STYXL1, PRCP, CENPQ, GINS4, RNF141,
CETN2, IRAK4, GMCL1, CHRNB1, IFNAR1, CCNC, UFSP2, SNX2, BNIP1, SPA17, ARL3, POT1, IDI2-AS1, FAM162A, PRLH, VAMP8, RAD51B, ACYP2, TGDS, PDE6D, TYROBP, PPCS, CRYL1, YAF2, ACOT13,
MIS12, UQCRC2, ATP5F1C, PSMB10, MRPL35, ELP3, GADD45G, EXOSC8, GIN1, CTSS, CREM, SLC25A12, ABT1, CRYZL1, EMC6, HPF1, LAMTOR5, SP140L, FKBP14, CHCHD2, CD52, PDLIM3, NDUFB2, ADPRM, APOO,
CCNH, OARD1, RNF7, FRG1, TBX5, NUBPL, OSGEP, CRADD, AARSD1, NENF, PAX3, TMEM38B, LCMT1, TRMT61B, MYNN, ANAPC10, MTX2, ADRB1, DCTPP1, ERCC8, HEMK2, HCCS, CORO2A, PDK1, MTO1,
MCTS1, LRRN3, PSMA6, MAT2B, POLE3, PDSS1, MRPS18A, KLHL1, NUDT6, IFT52, TMEM62, BDH2, TMEM14A, TMEM134, NIF3L1, TSPAN31, LGI2, CYBRD1, NDUFB5, ATXN7L1, HOXA2, KLHL7, REXO5, SACK1E, PYCR3,
OSTF1, LYZ, DUSP14, APOBEC3G, XPA, UBE2L6, RPP14, DNASE2, HADHA, POLB, COX7A2L, SLC30A10, TTC1, COPS4, MRPL58, HACD1, OSGEPL1, ZMYM5, TMEM14B, IL4R, H2AC8, LYRM2, AIMP1, NDUFAF1, POLR2G,
MTRF1, ATG5, USE1, ATG12, RNF25, CASP6, TWF2, FBXO40, RAMP1, LYRM9, SPATS2, GPALPP1, KRCC1, DLEU1, TAF9B, MPC2, MKLN1, HIKESHI, CZIB, MSR1, CBY1, ORC3, SLC25A20, UEVLD, DECR1,
MAPKAPK5-AS1, SLC6A7, ASNSD1, NTAN1, NIT2, CRELD1, PSMB9, TMEM208, DCAF17, SEC22A, TRMO, NUP37, GTF3C3, SELENOW, PFDN5, NKX2-5, H2AC14, PDHB, STAMBP, DAP3, STX7, ANG, ACTR6, GKN1, AP4M1,
OBI1, CFAP20, CKS1B, VIPR2, CWF19L1, SS18L2, ACOT9, SRY, GEMIN2
